# CRCGN009_HEPG2_24H:A17

Organism: Homo sapiens
Source: Harmonizome dataset Carcinogenome Chemical Perturbation Carcinogenicity Signatures
Set type: small molecule perturbation
Association: gene-small molecule perturbation associations by differential expression of gene following small molecule perturbation
Measurement: gene expression by L1000 assay

o-aminoazotoluene 2.5 um perturbation at 24 h in HEPG2 (Carcinogenome)

Increased expression (139):
- CDPF1 (cysteine rich DPF motif domain containing 1)
- BLCAP (BLCAP apoptosis inducing factor)
- RPS6KA1 (ribosomal protein S6 kinase A1)
- INPP1 (inositol polyphosphate-1-phosphatase)
- ABHD4 (abhydrolase domain containing 4, N-acyl phospholipase B)
- HERC6 (HECT and RLD domain containing E3 ubiquitin protein ligase family member 6)
- MICALL1 (MICAL like 1)
- DDB2 (damage specific DNA binding protein 2)
- CPSF4 (cleavage and polyadenylation specific factor 4)
- LRP10 (LDL receptor related protein 10)
- CNPY3 (canopy FGF signaling regulator 3)
- MTHFD2 (methylenetetrahydrofolate dehydrogenase (NADP+ dependent) 2, methenyltetrahydrofolate cyclohydrolase)
- GPC1 (glypican 1)
- TXNRD1 (thioredoxin reductase 1)
- HLA-DMA (major histocompatibility complex, class II, DM alpha)
- NOTCH1 (notch receptor 1)
- ANKRD10 (ankyrin repeat domain 10)
- MOK (MOK protein kinase)
- TERF2IP (TERF2 interacting protein)
- ADGRG1 (adhesion G protein-coupled receptor G1)
- DUSP14 (dual specificity phosphatase 14)
- TEX10 (testis expressed 10)
- TUBB6 (tubulin beta 6 class V)
- JADE2 (jade family PHD finger 2)
- TIMP2 (TIMP metallopeptidase inhibitor 2)
- STK10 (serine/threonine kinase 10)
- CLPX (caseinolytic mitochondrial matrix peptidase chaperone subunit X)
- LSR (lipolysis stimulated lipoprotein receptor)
- CCDC92 (coiled-coil domain containing 92)
- ATP11B (ATPase phospholipid transporting 11B (putative))
- E2F2 (E2F transcription factor 2)
- DNAJB2 (DnaJ heat shock protein family (Hsp40) member B2)
- ABL1 (ABL proto-oncogene 1, non-receptor tyrosine kinase)
- NR3C1 (nuclear receptor subfamily 3 group C member 1)
- CASC3 (CASC3 exon junction complex subunit)
- PCK2 (phosphoenolpyruvate carboxykinase 2, mitochondrial)
- FOSL1 (FOS like 1, AP-1 transcription factor subunit)
- RFNG (RFNG O-fucosylpeptide 3-beta-N-acetylglucosaminyltransferase)
- KDM5A (lysine demethylase 5A)
- IL4R (interleukin 4 receptor)
- AXIN1 (axin 1)
- TNIP1 (TNFAIP3 interacting protein 1)
- SMAD3 (SMAD family member 3)
- PRCC (proline rich mitotic checkpoint control factor)
- XPC (XPC complex subunit, DNA damage recognition and repair factor)
- RAP1GAP (RAP1 GTPase activating protein)
- FOXJ3 (forkhead box J3)
- PLK3 (polo like kinase 3)
- DNM1L (dynamin 1L)
- P4HTM (prolyl 4-hydroxylase, transmembrane)
- OAS3 (2'-5'-oligoadenylate synthetase 3)
- FDXR (ferredoxin reductase)
- ANKRA2 (ankyrin repeat family A member 2)
- KEAP1 (kelch like ECH associated protein 1)
- TRIB3 (tribbles pseudokinase 3)
- ZNF282 (zinc finger protein 282)
- TPD52L2 (TPD52 like 2)
- TNFRSF1A (TNF receptor superfamily member 1A)
- NISCH (nischarin)
- TP53BP2 (tumor protein p53 binding protein 2)
- GADD45A (growth arrest and DNA damage inducible alpha)
- CCDC86 (coiled-coil domain containing 86)
- GNAI1 (G protein subunit alpha i1)
- DYRK3 (dual specificity tyrosine phosphorylation regulated kinase 3)
- VAT1 (vesicle amine transport 1)
- OAS2 (2'-5'-oligoadenylate synthetase 2)
- POLD4 (DNA polymerase delta 4, accessory subunit)
- DUSP6 (dual specificity phosphatase 6)
- ZFP36 (ZFP36 zinc finger CCCH-type)
- PMAIP1 (phorbol-12-myristate-13-acetate-induced protein 1)
- PRKD2 (protein kinase D2)
- RSAD2 (radical S-adenosyl methionine domain containing 2)
- PLSCR1 (phospholipid scramblase 1)
- SMARCD2 (SWI/SNF related BAF chromatin remodeling complex subunit D2)
- DFFA (DNA fragmentation factor subunit alpha)
- MAPKAPK2 (MAPK activated protein kinase 2)
- IFI16 (interferon gamma inducible protein 16)
- LRPAP1 (LDL receptor related protein associated protein 1)
- DDIT4 (DNA damage inducible transcript 4)
- KAT6A (lysine acetyltransferase 6A)
- CTSL (cathepsin L)
- EIF4EBP1 (eukaryotic translation initiation factor 4E binding protein 1)
- IER3 (immediate early response 3)
- PHKA1 (phosphorylase kinase regulatory subunit alpha 1)
- ZMAT3 (zinc finger matrin-type 3)
- TIGAR (TP53 induced glycolysis regulatory phosphatase)
- ADGRE5 (adhesion G protein-coupled receptor E5)
- CDIP1 (cell death inducing p53 target 1)
- GSTZ1 (glutathione S-transferase zeta 1)
- ATG9A (autophagy related 9A)
- RIPK1 (receptor interacting serine/threonine kinase 1)
- PRKCD (protein kinase C delta)
- AMZ2 (archaelysin family metallopeptidase 2)
- PHLDA3 (pleckstrin homology like domain family A member 3)
- DDR1 (discoidin domain receptor tyrosine kinase 1)
- UBE2Q1 (ubiquitin conjugating enzyme E2 Q1)
- PPRC1 (PPARG related coactivator 1)
- GATA2 (GATA binding protein 2)
- RGS2 (regulator of G protein signaling 2)
- SLC1A5 (solute carrier family 1 member 5)
- IFI44L (interferon induced protein 44 like)
- KHDC4 (KH domain containing 4, pre-mRNA splicing factor)
- SEC24C (SEC24 homolog C, COPII component)
- HGS (hepatocyte growth factor-regulated tyrosine kinase substrate)
- TOR1A (torsin family 1 member A)
- YIPF3 (Yip1 domain family member 3)
- RGL2 (ral guanine nucleotide dissociation stimulator like 2)
- UBE3C (ubiquitin protein ligase E3C)
- TRIM22 (tripartite motif containing 22)
- AARS1 (alanyl-tRNA synthetase 1)
- RCBTB1 (RCC1 and BTB domain containing protein 1)
- P4HA2 (prolyl 4-hydroxylase subunit alpha 2)
- MAPK13 (mitogen-activated protein kinase 13)
- MAP7D1 (MAP7 domain containing 1)
- IRAK1 (interleukin 1 receptor associated kinase 1)
- TNFRSF21 (TNF receptor superfamily member 21)
- EPHA2 (EPH receptor A2)
- TRIM8 (tripartite motif containing 8)
- ITPKC (inositol-trisphosphate 3-kinase C)
- ELAC2 (elaC ribonuclease Z 2)
- MX1 (MX dynamin like GTPase 1)
- FRS2 (fibroblast growth factor receptor substrate 2)
- IQGAP1 (IQ motif containing GTPase activating protein 1)
- PPIE (peptidylprolyl isomerase E)
- MMP1 (matrix metallopeptidase 1)
- THSD1 (thrombospondin type 1 domain containing 1)
- HERC5 (HECT and RLD domain containing E3 ubiquitin protein ligase 5)
- CSNK1E (casein kinase 1 epsilon)
- SLC3A2 (solute carrier family 3 member 2)
- SLC35F5 (solute carrier family 35 member F5)
- STX3 (syntaxin 3)
- FOXK2 (forkhead box K2)
- ARID4B (AT-rich interaction domain 4B)
- ICAM1 (intercellular adhesion molecule 1)
- MINDY1 (MINDY lysine 48 deubiquitinase 1)
- SHC1 (SHC adaptor protein 1)
- OASL (2'-5'-oligoadenylate synthetase like)
- GPR87 (G protein-coupled receptor 87)
- CHD8 (chromodomain helicase DNA binding protein 8)

Decreased expression (165):
PLEKHJ1 HACD3 LDHD ZNF586 HAT1 ISOC1 TCTN1 RPIA ALDOC FDFT1 PECR IDH1 HMGCR HMGCS1 PCCB ZW10 PROS1 SOAT2 CCNB2 FGFR4 LSM6 POLE2 RSU1 ITFG1 ANO10
MNAT1 PSMG1 PSRC1 ACAA1 ADI1 PKIG NUCB2 MSRA MYLK MYL9 ANXA7 STMN1 LBR CDC20 CRELD2 PARP1 G3BP1 NFKBIA PLK1 NIPSNAP1 DERA SLC35A1 BLMH HMGA2 CDK1
ATP6V0B POLR2I PGAM4 ANAPC15 SDHB HERPUD1 LOC112694756 STUB1 MAP4K4 PGM1 LSM5 BNIP3 DENND2D EPB41L2 MSMO1 DECR1 ECH1 TIMM22 C2CD5 TCEAL4 ELP4 SLC25A13 TTC27 TARBP1 AGL
CEBPA AURKB SNRPF CYP51A1 SPC25 CETN3 SORD CCNA2 SEC61G NUP93 TM9SF2 PAFAH1B3 HS2ST1 PSMA3 ZNF552 IDI1 UBE2L6 CHMP6 AKR7A2 HADH MCTS1 CRYZ SDF2L1 MAP3K4 SKIC8
AURKA PLS1 GTPBP3 LIME1 HMOX1 PYCR1 LSM4 COQ3 PSME1 HPX HDAC2 CCT6A PLG MRPL12 FIG4 SNX11 NLRP2B PHKB THAP11 LSM3 VPS28 FIRRM TMEM97 NFKBIB MARCKSL1
SNRPD3 UGDH ATL2 PSME2 SPAG5 RABL3 TIMM10 NDUFB5 MSH6 TEDC2 B4GAT1 BIRC5 LIN7C PSMA2 PPFIA4 APIP GGCT CBR1 MRPS22 RPA3 RBFOX1 NUP37 HSPE1 TRAPPC3 PDSS2
FASTKD3 HEATR1 PEG10 HEBP1 MRPL48 ITIH2 CSTPP1 VSNL1 SLC66A2 ABCD3 TXNL1 MVD ECHS1 PSMA5 PDZD2
